Organism: Homo sapiens
Source: Harmonizome dataset CMAP Signatures of Differentially Expressed Genes for Small Molecules
Set type: small molecule perturbation
Association: gene-small molecule associations by differential expression of gene following small molecule perturbation
Measurement: gene expression by microarray

Increased expression (98):
TNK2 PURA QTGAL FRMD8 ARMCX4 CHRNB1 PADI3 PBXIP1 CNOT9 ZNF646 SLC22A7 H3C6 MUC5AC EGFR SHFL CFAP410 KIF5A PEX3 PTGER2 FRS3 CAMK1G CLDN17 CFAP45 POLRMT CD22
C1QTNF1 RASSF2 FRMD1 CDK5R2 CCL13 NR2E3 PLXNA2 TRPA1 CYP4F12 ITGB3 SHANK2 LAT2 SLC30A3 NR3C1 ME1 METTL16 HTR6 IL1RAPL1 COL6A1 MOGAT2 ADAMTS5 LDLRAD4 PTCH1 IGHG1 TTLL4
S100A1 MEF2C RUNX1 PRTN3 TNFRSF11B UBR2 APAF1 USP22 AKAP8L AKT2 MMP3 GSPT2 BCAN FSHB PTK2B KCNAB2 CPLANE1 CPB1 SMCP NOVA2 MAP4K2 DCBLD2 ADORA1 APOM PAX8
NDRG2 SYN2 SCUBE3 IGFBP5 IFI6 CLIC5 COL5A2 SIRT5 COMMD4 OBSCN MFNG CDO1 LINC00216 XYLB ITGA8 MALL CYP2A7 PPP5C TRIM29 KLHL25 MEF2D SULT1B1 DNAJA4

Decreased expression (99):
AMH, AP1S1, ARHGEF17, ARID3B, ARMCX2, BHLHE41, BMP15, CA5BP1, CATSPERZ, CD34, CDK18, CDR2L, CENPO, CGA, CIDEC, CUEDC1, CUZD1, DDX54, DIXDC1, DNAI4, DNAJC28, DNAL4, DNALI1, EMID1, ERN2,
FAM131A, FAM204A, FOSL1, GASK1B, GCHFR, GID4, GNA14, GNAZ, GNG4, GPR143, GUSBP3, H2AC13, H2AC14, HDAC5, HDAC7, HOXA4, HOXC10, HTR1E, HTR1F, IFT81, KCNK12, KIT, LAMP3, LIF, LOC202181,
MAFB, MBTD1, MMRN2, NYNRIN, OCLM, OR2B6, PDE6B, PDIA3, PDK1, PHF14, PLCB3, PLCD1, POLM, POM121, PPP1R9A, RALGPS2, RCAN3, RFPL1S, RGS20, RIN1, RNF19A, RSPH14, RUNDC3B, SAYSD1, SCAI,
SCARA3, SECTM1, SEMA7A, SGK1, SLC52A1, SLC9A2, SLC9A7, SLPI, SNTA1, SPEG, SPSB1, SYBU, TBC1D2, TMEM254, TMPRSS4, TRIM36, TSC22D4, UNC93B1, WDR76, ZNF230, ZNF37BP, ZNF552, ZNF573, ZNF816

Gene list: ioversol-3365
